Organism: Homo sapiens
Source: Harmonizome dataset CM4AI KOLF21J CRISPRi Gene Perturbation Atlas
Set type: gene perturbation
Association: gene-gene perturbation associations by differential expression of gene A following perturbation of gene B
Measurement: gene expression by RNA-seq

Increased expression (215):
CFAP61, ARSH, GOLGA6L7, VWA3A, PDE1B, ITGA10, CSTA, ABCC11, NPPC, ACOT1, CFAP141, KLHDC1, ZNF98, NOTCH2NLB, LRRC32, CPLX1, SCNN1G, MAS1, GNG12, TRPM1, MPIG6B, CABP4, GNLY, RSPH6A, ZNF492,
HABP2, HLF, SLFN11, ELF4, CD5, LURAP1L, PDILT, ZACN, SLC6A4, HCRTR1, NXPH4, PTGER1, GNAT1, SRPK3, OCSTAMP, OC90, TMEM121, MUC22, PTK6, GCKR, ASMT, GPR21, DGAT2L6, IL5RA, IQCJ,
CLEC19A, UCP1, SIGLEC6, ASB10, TNFSF18, GLUD2, CIMAP1A, TYROBP, AANAT, PHF12, SRGN, C20orf202, MYZAP, LY6K, ARL14EPL, GBP4, PCDHGA9, SPATS1, ANKRD42-DT, EZHIP, IQCN, MUCL3, ODAPH, SPDYE9, SPACA9,
PLAAT4, CLEC6A, NDP, KCNG4, IL31RA, LOC107986837, LTBP2, RNF113B, ELAVL3, ATP9A, FPR2, CALCA, UROC1, NPIPB9, MS4A3, ZAR1L, SASH3, PGLYRP4, S100B, SLC9A2, TACSTD2, LRIT3, P2RY4, LGALS2, BTNL2,
PIH1D2, KRT222, F2RL3, SLC6A13, CPA2, CBX8, BAHCC1, LMOD2, GRK1, TNR, ACKR3, PRR15L, ANKRD33, TCF21, ZMYND15, A3GALT2, RGS11, EXTL1, SEC14L3, TEX19, CHI3L1, DCN, NOTCH4, PCDHAC2, LAMB3,
GBX1, FBXO15, SRD5A2, FCER1G, INSM1, C7orf33, PPP1R14C, P2RX6, PRDM9, GTF2A1L, PCDHA11, EPHA10, ZC3H12D, AMH, PHOX2A, PIK3C2G, SP5, AIPL1, OXER1, RAB7B, FGF5, ANGPTL5, EIF3CL, KRTAP5-7, RNF39,
CD33, TRIM10, FGF9, PXT1, CYP4B1, CYP2C19, HRG, SOST, FAM9B, OR5A1, PTCRA, PARG, NTS, TBX22, CYGB, CDC42SE1, NOX3, PARP2, ACVR2A, BLOC1S2, PARP1, MED19, ZNF155, TMEM216, MED25,
DCDC2, SOWAHD, OLFM1, NUBP2, SFMBT1, C17orf58, ZSWIM5, LMLN, PES1, BCL7B, TGFBR2, EIF3D, ARIH2, CTCFL, MRPS17, KCTD11, ILF2, CARHSP1, GATB, ZNF451, LRRC45, TBCC, POLR2J2, HLA-DOB, SLC22A4,
TRPC6, GCOM1, BAG2, CLPX, PCBP2, PPP3CA, CBR1, GRK6, ZNF668, ARF6, PIGC, SPATA20, ELAC1, SEMA3D, CLIC1

Decreased expression (90):
PTGDS, LTC4S, SLC16A8, MANSC4, OAF, DOC2B, CPO, PCDHGB4, ERAS, PIK3IP1, PTPRR, MUC1, GNRHR, SGCG, C11orf86, SGPP2, ANXA9, ANXA1, CORT, TMEM100, BACE1, CYP2F1, TSLP, TMPPE, GPX7,
EFCAB12, CLUL1, PNMA8B, ERFE, FAM151A, SYT3, UPK1A, SDR42E2, CFP, ARHGAP9, PCDH12, KLK5, SLCO2B1, C1QTNF4, CAPN9, GPR68, KLRB1, AK8, CLTCL1, SPMIP4, JUP, GRM3, IPCEF1, SPOUT1, TOX3,
ZNF185, SNX5, GUCA1B, SUPT3H, TOMM6, CADM3, GLIPR1L1, MDGA1, CLDN1, ZNF487, TVP23C, CCDC68, SAMD14, NAP1L5, NAA38, NTMT2, NVL, SPTAN1, TMBIM4, MAML2, REEP6, DIAPH2, ZNF57, SPRING1, PWP2,
PPP1R12B, TANC2, MRM1, RFC2, L3MBTL4, DERL1, KLHL4, MAPK10, MAOA, PHEX, BAZ1B, TMEM253, MAX, FZR1, PUM1

Gene set: H2AC6
H2A clustered histone 6 (NCBI Entrez Gene Database, 8334)
